betaxolol
Homo sapiens, DSigDB

Evidence: expression signature from Connectivity Map microarrays

Down in MCF7 cells (1):
RAD23B
